# CRCGN011_HEPG2_24H:J06

Organism: Homo sapiens
Source: Harmonizome dataset Carcinogenome Chemical Perturbation Carcinogenicity Signatures
Set type: small molecule perturbation
Association: gene-small molecule perturbation associations by differential expression of gene following small molecule perturbation
Measurement: gene expression by L1000 assay

2-oxo-1,1-dipropylhydrazine 0.66 um perturbation at 24 h in HEPG2 (Carcinogenome)

Increased expression (42):
LCN2, CYCS, CIAO3, DENND2D, MAPKAPK5, ETS1, CPSF4, HDGFL3, GATA3, SLC27A3, NMU, PMM2, MEST, STIMATE, TIAM1, COQ8A, HEBP1, ABHD6, TXNL4B, EVL, RRS1, TENT4A, JADE2, GPATCH8, TESK1,
TES, SCRN1, SNX7, ATP11B, EPHA3, ALAS1, MMP2, EDN1, ITGA2, GARRE1, FAIM, RAI14, CHN1, TFRC, TAF5, CAV2, TAC4

Decreased expression (46):
YTHDF1, GDF15, PUF60, ST6GALNAC2, ADI1, GRWD1, DNAJA3, CASP7, CDC20, TUBB6, FASTKD5, TARBP1, HMG20B, DHRS7, GNAS, TM9SF2, FBXL12, NR2F6, HEATR1, SCRIB, HABP4, DNTTIP2, RBM15B, PLEKHB1, CHIC2,
SLC35B1, RPS5, CYP27A1, ARFGAP1, ABL1, ZBTB25, PRPF4, HMBOX1, SEC22A, ZNF16, HPD, SLC5A6, MUL1, BOP1, HLA-DMA, PHF20L1, ZNF7, ARHGEF17, SPAG4, SLC15A2, MIA
